CPC006 U937 6H-mln4924-11.1
Homo sapiens, Enrichr library LINCS L1000 Chem Pert

Set type: genes differentially expressed after treatment with a drug or compound
Resource: https://clue.io/

Up-regulated or higher (100):
APOC1 EXOSC4 ATP6V0A1 FOXC2 CCR9 TMEM258 KNG1 TSKU HOMER2 IL12A GLI2 ALDH7A1 EP300 CDHR1 SLC27A3 PTPRC NVL CDK16 COPS7B ALDOB DBP JAG2 PTK2B MARS1 NRIP2
CDC16 BHLHE40 NR0B1 ERLIN1 OR2J3 CD81 XRCC4 XBP1 AMACR C6orf62 CYP2W1 HSPH1 DNMT1 ERC2-IT1 IFNA14 DTL NRIP3 AMZ2 PRRC2C CEP97 IARS2 ACAA2 ETS1 IL17RC ACD
CDH3 PYY ASRGL1 ESR1 ABCA1 LRTM1 ATP1B1 SYNGR3 RELB MELK BRD3OS UBE2C COPS8 TBC1D1 LGALS8 CCNA2 AKAP9 AMT BNC2 ANKRD12 DNMT3L TRPM3 CRBN KCNK5 IPO7
NR0B2 HMBS MYDGF SMC1A ACTL7A BABAM2 ANXA2P2 DKK3 TAF4 CREB1 MPZL1 C2CD5 IGHM EMILIN1 XK ALDH18A1 TADA3 ANKRA2 ABCF2 TCP11L1 CCKAR MAPRE3 DENR CASKIN2 CLN3

Down-regulated or lower (47):
COCH, ASPH, ANAPC5, SNRPD1, ATP6V0A2, CDK6, ETV5, CTNNA1, OPRM1, CREBBP, ICOS, LAMB4, DLGAP1, AMACR, ID3, RNMT, IL16, CTTN, CYP3A43, CYP1A1, ARHGAP33, IGFBP3, ZNHIT2, ATXN7L1, DOCK5,
NR3C1, BCL7A, DNAH9, RREB1, HIRA, HBB, NQO2, C1QBP, CYP2A6, ZNF443, ERLIN1, ANGPT2, CPNE3, HBS1L, COL6A2, ATP5PO, RBM6, CMPK1, TMT1A, CHRD, GZMA, ZNHIT6
